# CPC014 HA1E 6H-BRD-U74615290-10.0

Organism: Homo sapiens
Source: Enrichr library LINCS L1000 Chem Pert
Set type: genes differentially expressed after treatment with a drug or compound
Resource: https://clue.io/

Up-regulated or higher (46):
AFF1, ALG12, ATRX, CCND2, CCP110, CD74, CDK16, CLIP1, CYP51A1, DTNA, EPS8, ETF1, FAM234B, FASTKD5, GOLGA1, H4C6, HAVCR1, HUNK, HUS1, IGHM, INF2, KIF22, KLK13, KRT5, LPGAT1,
MAPKAPK2, NR2E3, OGDH, PATJ, PGAM1, POU3F2, PPP2R5A, PVR, RECK, RTN3, SEC63, SPATA6, TBC1D1, TFPI, ZNF783, ZNF787, ZNF79, ZNHIT2, ZNHIT3, ZNHIT6, ZWILCH

Down-regulated or lower (55):
- PHKG2 (phosphorylase kinase catalytic subunit gamma 2)
- ACO2 (aconitase 2)
- PTK2B (protein tyrosine kinase 2 beta)
- HLTF (helicase like transcription factor)
- HEBP1 (heme binding protein 1)
- BCAT2 (branched chain amino acid transaminase 2)
- HEG1 (heart development protein with EGF like domains 1)
- PRDX6 (peroxiredoxin 6)
- AICDA (activation induced cytidine deaminase)
- HLF (HLF transcription factor, PAR bZIP family member)
- CHD7 (chromodomain helicase DNA binding protein 7)
- BAX (BCL2 associated X, apoptosis regulator)
- CYLD (CYLD lysine 63 deubiquitinase)
- BTG3 (BTG anti-proliferation factor 3)
- TWF2 (twinfilin actin binding protein 2)
- CDHR1 (cadherin related family member 1)
- FOXD2 (forkhead box D2)
- FFAR2 (free fatty acid receptor 2)
- NOTCH1 (notch receptor 1)
- AASDHPPT (aminoadipate-semialdehyde dehydrogenase-phosphopantetheinyl transferase)
- MELK (maternal embryonic leucine zipper kinase)
- APOC1 (apolipoprotein C1)
- BECN1 (beclin 1)
- PDE4DIP (phosphodiesterase 4D interacting protein)
- CCHCR1 (coiled-coil alpha-helical rod protein 1)
- CCDC22 (CCC complex scaffolding subunit CCDC22)
- LYRM1 (LYR motif containing 1)
- KIF5C (kinesin family member 5C)
- ATP6V1D (ATPase H+ transporting V1 subunit D)
- DAZAP2 (DAZ associated protein 2)
- CASP7 (caspase 7)
- B3GALT4 (beta-1,3-galactosyltransferase 4)
- ARRB2 (arrestin beta 2)
- BLK (BLK proto-oncogene, Src family tyrosine kinase)
- APBB2 (amyloid beta precursor protein binding family B member 2)
- TMEM97 (transmembrane protein 97)
- ILK (integrin linked kinase)
- COPS8 (COP9 signalosome subunit 8)
- CAMK2B (calcium/calmodulin dependent protein kinase II beta)
- EBF2 (EBF transcription factor 2)
- POLD4 (DNA polymerase delta 4, accessory subunit)
- GABRA4 (gamma-aminobutyric acid type A receptor subunit alpha4)
- GRM1 (glutamate metabotropic receptor 1)
- EXO5 (exonuclease 5)
- TRAPPC3 (trafficking protein particle complex subunit 3)
- KIF5B (kinesin family member 5B)
- ACYP2 (acylphosphatase 2)
- SKIC2 (SKI2 subunit of superkiller complex)
- GPR65 (G protein-coupled receptor 65)
- ADAM28 (ADAM metallopeptidase domain 28)
- ELAVL1 (ELAV like RNA binding protein 1)
- CFLAR (CASP8 and FADD like apoptosis regulator)
- CUL4A (cullin 4A)
- HADHB (hydroxyacyl-CoA dehydrogenase trifunctional multienzyme complex subunit beta)
- ARHGAP25 (Rho GTPase activating protein 25)
